Organism: Homo sapiens
Source: Enrichr library LINCS L1000 Chem Pert
Set type: genes differentially expressed after treatment with a drug or compound
Resource: https://clue.io/

Up-regulated or higher (13):
- ADRA1A (adrenoceptor alpha 1A)
- ARL6IP4 (ARF like GTPase 6 interacting protein 4)
- CCND2 (cyclin D2)
- CDH17 (cadherin 17)
- EI24 (EI24 autophagy associated transmembrane protein)
- GPRASP3 (G protein-coupled receptor associated sorting protein family member 3)
- IREB2 (iron responsive element binding protein 2)
- NFIB (nuclear factor I B)
- NOTCH1 (notch receptor 1)
- NR2E3 (nuclear receptor subfamily 2 group E member 3)
- NRF1 (nuclear respiratory factor 1)
- PVR (PVR cell adhesion molecule)
- PXN (paxillin)

Down-regulated or lower (7):
- MELK (maternal embryonic leucine zipper kinase)
- CCHCR1 (coiled-coil alpha-helical rod protein 1)
- ATP6V0A1 (ATPase H+ transporting V0 subunit a1)
- HSPH1 (heat shock protein family H (Hsp110) member 1)
- EML3 (EMAP like 3)
- CXCR5 (C-X-C motif chemokine receptor 5)
- CENPC (centromere protein C)

Gene set: CPC012 MCF7 6H-BRD-K26818574-10.0
